Gene list: MGS982 Murine age9wk heart angiotensin 2 treated 3days v WT GSE59437
Species: Mus musculus
Database: Enrichr library SysMyo Muscle Gene Sets
Study: GSE59437
Set type: genes differentially expressed in disease samples or models against controls
Resource: http://sys-myo.rhcloud.com/

Down-regulated or lower (109):
2310016G11Rik, Ak4, Aldh5a1, Angptl3, Ano10, Aox1, Apbb1, Aqp7, As3mt, Aspa, B2m, Bckdhb, Bex1, Blcap, Bltp3a, Bmi1, C920006O11Rik, Cavin2, Ccni, Cdadc1, Cdkn1c, Ces1d, Cmtm8, Cmya5, Cngb3,
Cox10, Cxcl13, Ahrr, Cytl1, Dbt, Dedd2, Dennd4b, Dnajc28, Drc8, Dusp18, Egflam, Emcn, Epha4, Fam13a, Fbp2, Fdft1, Fgf18, Fndc5, Grm1, Gzmm, H2-D1, H2-K1, Hnmt, Hpf1, Hrc,
Ifit1bl1, Ift81, Il15, Inmt, Kcnip2, Kdr, Kiz, Klhdc1, Lratd2, Maob, Mfsd8, Mmrn2, Mrpl47, Msl1, Mylk3, Mylk4, Pank1, Pcca, Pcp4l1, Pgap4, Phkg1, Pink1, Poln, Ppargc1a, Ppm1l,
Prox1, Qrsl1, R3hdm2, Rasl2-9, Rbfox1, Rdm1, Rpl3l, Rspo1, Scn4b, Scube2, Selenbp1, Slc22a1, Slc4a4, Smpdl3a, Snn, Sord, Taf1a, Tbc1d10c, Tcp11l2, Tdrp, Tek, Tmcc2, Tmprss13, Tpd52l1, Tspan13,
Ttc32, Ttll1, Tyw3, Wnk2, Wnt5a, Zfp536, Zfp770, Zfp827, Zscan26
